Organism: Mus musculus
Source: Enrichr library TF-LOF Expression from GEO
Set type: genes differentially expressed after knockdown, knockout, mutation or overexpression of the named gene
Resource: http://www.ncbi.nlm.nih.gov/geo/

Up-regulated or higher (1116):
Slc67a1, Trgv3, Gpc4, AI467657, Psen2, Polh, Krtap5-3, Slc25a47, Bex1, Mpzl2, Plec, Ddah1, Ubxn10, Zdhhc14, Bhmt2, Uox, Taok1, Gpx3, Tlcd2, Shmt1, BE996557, Bckdha, Otc, Rab14, Hmga2,
2900042E19Rik, Kctd1, 4930583I09Rik, Cklf, Osbpl1a, Avil, Ttc39c, Maob, Gcsh, Tecr, Mettl3, Hadh, Mtss1, Lin7b, Echs1, Cers2, Hspa9, Acacb, Zcchc10, Mesp2, Lsr, Gpd1, Prss28, Haao, Fbxw2,
BB126071, Dgat2, Tubb6, Oaf, Txndc15, Nfkbia, Hsd3b7, Cxxc4, Washc3, Herpud1, Rbp1, Eci2, Nrde2, 1442170_AT, Mpp1, Cmtm8, Ercc2, Col23a1, Igfbp1, Dlk1, 9030607J07Rik, Slc2a2, Masp1, Mttp, Mat1a,
Cebpg, Rnf2, Pex19, Znrf4, Acadl, Adissp, Acot4, Slc13a4, Stard5, Sec16b, Pakap, Islr, Angptl1, Poldip2, Apoc1, Apoe, Slc39a5, Hibch, Gm20559, AV232174, Cfh, Pdzk1ip1, Bambi, Etfdh, Atp8b1,
Hsd17b12, Hp, Retreg1, Plin4, Arhgap31, Col18a1, Hsd17b10, Pitpnm3, Phyh, BF658725, Drc11, Nsmce1, Aass, Klf16, Serpina1e, BB056332, BG068016, Rdh7, Sephs2, Apoh, Dsc2, C8g, Itih1, Kdelr3, F10,
Bckdhb, Mtmr10, Smarcd2, Gng12, Hao1, Plpp2, Csad, Elk4, Ankrd23, Lcat, Acox2, Gper1, Hdlbp, B230114P17Rik, Sgcb, Fndc5, Pmel, Apoc4, Rac2, Cfhr2, Klkb1, Capn15, Fbp1, Pias3, Qprt,
Gm13880, Cox5b, Gm7072, Lama1, Idnk, Hao2, 1600014C10Rik, Etfa, Unc119, Aqp9, Actl6a, 1110059G02Rik, Pla2g12b, Cdc14b, BG068235, Slc26a1, Sulf2, Igflr1, Rhpn2, Fmo1, Spart, Specc1l, Cnn3, Kcnq4, Dbi,
Fam117b, Serping1, 2810038L03Rik, Mobp, Ces2a, Gsn, Bcar1, Lpgat1, Syt13, Cdh1, Tm7sf2, Hsd17b7, Fas, Nipal1, Slc27a5, Ugt2a3, Ndufb9, Mcrip2, Tm9sf4, Nedd4l, Acaa1a, Ephx2, C3, Plin5, Fmo5,
Fgg, Lrmda, Ces1d, Mir100hg, Sec16a, Kcna1, Slc16a7, Aldh2, Leng9, A830021M18Rik, Iyd, Pex14, Spr, Lrpprc, Miga2, Cfi, 5730575I04Rik, Sema5b, Rnf141, Lrrc40, Ppa1, Cyp4v3, Fabp5, Crp, Kcna6,
Lect2, Acat1, Afm, BB727879, Pzp2, AW553679, Hal, Itih3, Ccdc137, Gstz1, Dao, Tmem176b, Kyat1, Qdpr, Bphl, Rgs16, Bkgd, AW548864, C1ra, Arsg, Lbp, Akr1c12, Pfkfb1, Sox10, Il17rb,
Pygl, Hoga1, Eif2ak1, Hsd17b4, Rmdn2, AV066542, Ghr, BM198389, Miip, BF152877, Btg1, Por, Snhg7, Sdhc, Myo5b, Socs2, Gsto1, Trf, Lipc, Lgalsl, Abhd14b, Slc66a2, Capn10, Gstt2, Slc38a3,
Slc39a14, Bsnd, Saa4, Gckr, Gpld1, Faah, Sdhb, Itk, F5, BB206010, Pipox, Zfyve16, Cyp2u1, Repin1, Endog, Pcsk4, BB526676, Sec61a1, Mettl26, Tgm2, Mmd2, Lyz3, Ahsg, Mal2, Slc10a1,
Ccl9, Decr2, Serpina1c, Ciart, Marveld2, Immp2l, 5830431M20Rik, Bche, Abhd2, Fgf1, Erbb3, Ssb, Cyp2c68, Clpx, Samm50, Desi2, Slc7a2, AV251026, Cbr1, Babam1, Hgd, Fpgs, Pecr, Adh1, Hbp1,
Zfp36l2, C1ql2, Aanat, Ttll3, Eps8l1, Sec24a, Czib, Pdgfc, Ctso, Luc7l, Thnsl2, BB277828, Spp2, Pced1a, Cbx1, Dmgdh, BI794701, Fkbp5, Stam, Agpat2, Insig2, Gcat, Tssk5, Cdip1, Kdm5c,
Psd2, Ftcd, Akr7a5, Vkorc1, Slc35d1, Apon, Fgd5, Ggact, AI462674, Dram2, Slc27a2, Glb1, Got1, Kcnc3, Proz, Ppm1k, Gtf2b, Tmem70, Tceal1, Grik5, Bdh1, Nat10, Kif15, Gjb1, Zeb2,
Ctsl, Rnf13, Sec23a, Lingo1, Slc6a13, Abhd3, Rgn, Agxt, Serinc3, Adhfe1, Apoc2, Klf15, 2510016G02RIK, Gm9946, Mst1, BB183485, E2f5, Nherf1, Sox5, Sar1b, Mgam, Tcim, Crot, Mgst1, Hsd17b2,
Dnajc22, Abca6, Hjv, Coq9, Tmem150a, Sirt3, F13b, Pdxk, Enpp2, 2900011L18Rik, Spp1, Ndufb8, Dtx1, Stra6l, Arhgap5, Tagln2, Ninj2, Fam53b, BB204161, Optn, Cdkn1a, Pttg1ip, Pafah2, Gpr132, Aqp11,
Sall1, Samsn1, BE946046, Leap2, BM248857, Csn1s2a, Serinc2, Palmd, Zfp652os, Aldh9a1, Coro1c, Ncbp2as2, Aldh3b1, Tysnd1, Asl, Stk32c, Chst2, Vav2, BI466877, C78704, Rhobtb1, Cd320, Arhgap39, Mafk, Os9,
Negr1, Mycbp2, Cat, Zwint, Clec7a, Fbxo24, Abtb2, Ston1, Prodh2, A2m, Pxmp4, Gc, 4833419A21Rik, BG068343, Degs1l, Lrrk1, Rab4a, BB524966, Fxyd4, Dnaaf9, F11, Timd2, Fut7, Hsd3b3, Cyp26b1,
Prxl2a, Spats1, Gorab, Slc23a1, Serpina6, Ccdc88c, Angptl6, Galk1, Prkra, Hsd3b2, Gsta3, Egfr, Ginm1, Phb1, Col5a3, Fbxo31, Acads, Mmd, Ip6k2, Mast4, Cyp4f13, Slc15a4, Maged1, Sppl2a, Mapre2,
Lrg1, Dpys, Smim5, Suclg2, Slc23a2, Fgb, Agpat3, Echdc2, Ilrun, Dtna, Cops5, Cyp2c70, Timm21, Enoph1, Abcd2, Adh5, Rab27b, Nrl, Khdc3, BB315798, Oog4, Acadvl, Hadhb, A930037O16Rik, Exog,
Ylpm1, Bbox1, Pawr, Rbbp8, Evc, 4930556L07Rik, Acsm3, Wnt8a, Ptms, Acad11, Tssk4, Pigx, 4930519E07Rik, Rtn4, Chadl, Rian, Tmprss2, 4930523C07Rik, Aifm1, Mettl15, Pdxdc1, Map1lc3b, Kng1, Apom, 4930444K16Rik,
Cdo1, Cth, Ugt1a1, Gm38403, C79452, 2900012M01Rik, Plpp3, Cep295, Magee1, MARC2, Tmed4, 4833411C07Rik, Sptssb, Fuom, Ankrd46, Sdha, C76331, Ccnyl1, Jmjd4, Scara5, Foxm1, P2rx2, Hook2, Gabarapl1, Nt5e,
Mad1l1, Ppp6r2, Cpq, Grb14, Hpx, Celsr3, Uba7, Atp7b, Tspan12, Spryd4, Megf6, Tmem129, Dab1, Btbd19, Fbxo42, Gamt, Gm7609, Zfp975, Rbpjl, Igfbp4, Bhmt, Tango2, Tex9, Aldh8a1, BB202400,
Sco2, St3gal1, Tmem268, Pon1, Abhd1, Szrd1, Acsm1, Txn2, Fadd, Inhca, Arhgef28, Stau2, Fem1c, Gulo, Sdhd, Sh3gl2, Ddt, Fah, Cfap410, Synpo2l, Ndufa12, Gstm1, H2-Q10, Gcnt2, Becn1,
Fabp1, Arhgef18, Dact3, Cplx1, Rdh5, Plg, Nr4a3, Pde10a, LOC100505173, Scn8a, Chek1, Nectin2, Sardh, 2810459M11Rik, Galns, Vwce, Rflnb, 1810015A16Rik, Adamtsl1, D6Ertd234e, BC021614, BE991737, Esrrg, Baiap2, Pdlim5,
Mpv17, 4930537H20Rik, Alkbh1, Gm6225, Myo10, Hsd3b6, Grb7, Rtp3, Dhrs4, Siah2, Sfxn2, Cyp2j5, Ttpa, Mocs2, Cfb, Ak4, 4833413E03Rik, Cideb, Acot12, Rogdi, Cldn12, LOC100048884, Sult1a1, Lonp2, Vwa8,
Ppp1r36, BB229373, Nanos1, Mrpl43, Ctsh, Gsdmcl2, Atp5mc1, Ccdc93, Cxadr, Crk, Tnfrsf4, Myo1c, Gldc, Dnaja3, Slc25a11, Tfpi2, BB502636, Rab9, Pcca, Tmem64, Cgnl1, Agmat, Gfra3, Yif1a, Tmed7,
Agps, Vtn, Spg7, Acox1, Defa-rs2, Hykk, Apcs, Ggt1, Gm8221, Akap1, Suclg1, Stil, Naxe, 2310068G24Rik, Mpz, Ldah, Mid2, Sult1d1, Maco1, Msra, Ptprn, Slc20a2, Gm9905, F2, Ccs,
Acp7, Acaa2, Slain2, Ocln, Ptpmt1, Rassf8, BB275292, Cntn2, Fhad1, Cyb5a, 2310066F23Rik, 3110080O07Rik, Esrp2, Cyp11b2, Ccdc171, Prdx5, 1449776_AT, Acss1, BG072832, Alg14, Serpina3n, Actrt2, Grtp1, 4632404M16Rik, Lpin1,
2310007J06Rik, Mmut, Creb3l3, Sbk1, Hmgcs2, Lrrc3, Qsox1, Adtrp, Mdh1, Ostf1, Aopep, Ada, Pcyt2, BB168595, Prr5l, Synpo2, Cdc50a, Slc17a2, Parm1, Uba2, Cpn2, Aldh7a1, Dcbld1, Amdhd1, Atf5,
Hpd, Sgce, Yipf7, Trpc2, Lipa, 2310067P03Rik, Lhfpl2, Epb41l5, Ap3b1, F9, Junb, Gm9748, Hsd11b1, Gm9754, Comt, Csnk2a2, L3hypdh, 2900005I04Rik, Sra1, Slc25a29, 4930542D17Rik, Pgrmc1, Hps3, BG079315, Abca1,
Rbks, Rbpms, Mrpl39, Zfp93, Cldn15, Wipf1, 4933415E08Rik, Phaf1, Snx10, 5830445D09Rik, Ube2e3, Slco2a1, Urah, Rpp21, Pik3c2a, Pcolce, Slc7a8, Slc25a13, Tmem135, Rrbp1, Agt, Slc2a8, AI413154, Srsf2, A130040M12Rik,
Kcne4, Ica1l, Tmem33, Tax1bp1, Scp2, Chdh, Ugt2b36, 2310007H11Rik, Tomm70a, Gsta4, C4b, Rnf128, Styxl2, Ankrd28, Slc25a15, AK016596, Atp8a2, Gm17250, 2610011I18Rik, Pkp2, Rora, Ppp2r5b, Mafb, Eva1a, Bdp1,
Cldn1, Adk, Adi1, Obsl1, Map4k1, Cfap298, Fendrr, Trav9d-3, Ahr, Ugp2, AW553147, Slc25a33, Ttc36, Cd9, Glb1l2, AI842342, Uroc1, Eif1a, Nfe2l3, Nlrp6, Chrac1, Rnf151, Avpr1a, Ugt2b1, Aldh6a1,
Sdcbp2, Mfsd11, Pus1, 4933406K04Rik, Lamp2, Gcm1, Pdlim1, E430024C06RIK, Aadac, Helz, Apoa1, Hdhd3, Cd302, Adcy9, Ptn, Ceacam2, Ttl, Klk6, Pla1a, Got2, 4930592C13Rik, Plin3, BB383493, X16301, Serpinf1,
Cox8a, Cxcl14, Txnrd2, Pccb, Mia2, Arhgap27, Kyat3, Gls2, Parn, C1galt1c1, Mmp8, Angptl4, Ccdc91, BF163170, Coq8a, Kptn, Stxbp6, Tmbim4, Slc25a42, Ssr1, 6030439D06Rik, Hsd3b1, Kdm2a, Fetub, Satb1,
Rida, Ngef, Ttr, Mtarc1, Hspbp1, Zbtb16, BG071947, Onecut1, Mir99ahg, Zfp112, Fuz, Zdhhc9, Ppara, Kbtbd8, Umod, Myct1, Mxd4, Grpel2, Tstd3, Zyg11b, Nipsnap1, Rpusd3, Plpp6, Acvr2b, Rnf217,
Gale, Prxl2c, Aspa, 4930503B20Rik, Wbp1l, Tmem176a, Tnfrsf21, Phyhd1, Ggh, Usp8, Timcc, Ebp, A930036K24Rik, Ahcy, Ctr9, Slc22a7, Abcg3, U90926, Dennd5b, Mpc1, Slc35a3, Serpina1b, Sfrp2, LOC665506, GM19491,
Amy2a4, Apol7a, Rab7, Mrpl48, Decr1, C76276, Cebpa, Arap3, Slco1b2, Igfbp2, Entpd8, Mov10, Sp5, Rdh11, Mbl1, Asb13, Ceacam1, Zfp775, C2, Arhgef40, Mkks, Dleu2, Gskip, Cd86, Acbd3,
0610006L08Rik, Macrod1, Phlda1, Slc47a1, Fn1, Smc4, Pcnx1, Cep70, Apoa2, Fdx1, Depdc7, Tafa1, BB211417, Rrp7a, Tmem205, Ticam1, Tmprss6, Serpinc1, Birc5, Uqcc6, Vps13c, Treml2, Fitm2, Chchd10, Pank1,
Parp6, Echdc3, Plcxd2, Nudt12, Socs1, Pcx, 1700057H21Rik, Entpd5, Pogk, Glyctk, BG068282, Igf2bp3, Asf1a, BB485297, Traf7, Ldhb, Epas1, Cmbl, Abcd3, Sarm1, Arih2, Itih4, Hint2, Tnfrsf11b, Hacl1,
Tmem38b, Reep6, Elovl2, Hoxd11, Clint1, Akap9, Derl2, Pemt, Zfp747, Gys2, D930020B18Rik, Ugt2b5, 2310033P09Rik, Lurap1l, BB483267, Acaa1b, Dnase2a, Tor3a, Cln8, Armc2, Ndufs3, BM938213, Fxr2, Pxmp2, Tspan2,
R3hdm1, Tex2, Nit2, Vsig2, Hadha, 4933433G19Rik, Cyp2d22, Igf1it, Aldh1l1, Serpina1a, Cluh, Hc, D030056L22Rik, Lat, Il1rap, Cdk5, BB521745, Daw1, D730048M19Rik, Sh3bgr, Ppp2r2d, Prl4a1, Polg, Tsku, Proc,
Acsl1, Mkrn2os, Got1l1, Leprotl1, Nek11, Tspan31, Fam167b, Serpina11, Aldh3a2, Lrp2bp, Syt1, Hibadh, Tfr2, Mcpt1, Tvp23b, Bcl2a1d

Gene set: hnf4a 16714383 e18dot5 liver lof mouse gpl1261 gds1916
Study: GDS1916
